Gene set: LJP008 A375 24H-I-BET-10
Species: Homo sapiens
Database: Enrichr library LINCS L1000 Chem Pert
Set type: genes differentially expressed after treatment with a drug or compound
Resource: https://clue.io/

Up-regulated or higher (130):
MMP1, SLC24A3, ENPP4, TUBA1A, SERPINB1, EFNB2, DRAP1, GDI1, AOC1, KDM5D, COQ8A, TOX3, CYBA, TMEM131, ETV5, WDTC1, NTS, H1-2, GALC, GREM1, TM7SF2, ACTA1, SPP1, BBLN, NR4A1,
CCND2, NQO1, EPHX1, TMEM47, H2BC9, CALCA, CORO1A, BIK, SLC19A2, GAS1, AGT, GOLGA8H, ID2, IER5, ZNF331, CDKN1A, GPNMB, ZBTB18, PYCARD, DUSP10, AGTPBP1, VAT1, PLK2, MKNK2, SERPINB9,
ALDH2, JAG1, AKR1B10, TFF3, JARID2, NR4A3, UBAP2, TNNC1, DUSP5, LCN2, CD24, EZR, TRPS1, STAR, VSNL1, GREB1, TRIB2, H2BC12L, ABCA1, GDF15, GPX2, H2BC4, GADD45B, NID2, GALNT3,
MYO6, CARMIL1, H2AC6, RTN3, TFF1, CITED2, CCDC85B, BTG1, SERPINF1, BTG2, NR4A2, LGALS3, CD55, CCDC92, H2BC5, PTGS1, PPP2R5A, ASS1, FOSB, PEG10, ZFP36, ASMTL, NEBL, LGMN, GM2A,
WASHC4, RRAD, CEMIP2, H2BC12, PLAGL1, UCP2, BNIP3, PTPRD, PHLDA2, MARCKSL1, TXNRD1, CAMK2N1, GPRC5A, LXN, LAGE3, PLAU, VCL, ARID4B, RAB11FIP1, MMP12, SIK1, DDX3Y, EPHA3, CKM, TLE1,
CALM1, SUSD6, PCDH9, HSPA1A, ROBO1

Down-regulated or lower (102):
- CST3 (cystatin C)
- MECOM (MDS1 and EVI1 complex locus)
- CLEC2B (C-type lectin domain family 2 member B)
- FAM30A (family with sequence similarity 30 member A)
- EMX2 (empty spiracles homeobox 2)
- KRT18 (keratin 18)
- GBP1 (guanylate binding protein 1)
- IFIT5 (interferon induced protein with tetratricopeptide repeats 5)
- ARHGDIA (Rho GDP dissociation inhibitor alpha)
- SORBS3 (sorbin and SH3 domain containing 3)
- TAGLN2 (transgelin 2)
- SLC5A6 (solute carrier family 5 member 6)
- IFITM2 (interferon induced transmembrane protein 2)
- PON3 (paraoxonase 3)
- TM4SF1 (transmembrane 4 L six family member 1)
- PSPH (phosphoserine phosphatase)
- KCTD12 (potassium channel tetramerization domain containing 12)
- GBP2 (guanylate binding protein 2)
- CD59 (CD59 molecule (CD59 blood group))
- TLR4 (toll like receptor 4)
- RFC3 (replication factor C subunit 3)
- KLF9 (KLF transcription factor 9)
- ACAA2 (acetyl-CoA acyltransferase 2)
- GPR171 (G protein-coupled receptor 171)
- KRT17 (keratin 17)
- HLA-DPA1 (major histocompatibility complex, class II, DP alpha 1)
- LPL (lipoprotein lipase)
- HLA-DMA (major histocompatibility complex, class II, DM alpha)
- EFEMP1 (EGF-like fibulin extracellular matrix protein 1)
- CXCL14 (C-X-C motif chemokine ligand 14)
- GMFG (glia maturation factor gamma)
- HLA-DQB1 (major histocompatibility complex, class II, DQ beta 1)
- VCAM1 (vascular cell adhesion molecule 1)
- AMD1 (adenosylmethionine decarboxylase 1)
- XIST (X inactive specific transcript)
- ANGPT1 (angiopoietin 1)
- TPM1 (tropomyosin 1)
- ALDH1A3 (aldehyde dehydrogenase 1 family member A3)
- COL3A1 (collagen type III alpha 1 chain)
- PYCR1 (pyrroline-5-carboxylate reductase 1)
- TAF9 (TATA-box binding protein associated factor 9)
- ELK3 (ETS transcription factor ELK3)
- MYLK (myosin light chain kinase)
- FABP5 (fatty acid binding protein 5)
- VWF (von Willebrand factor)
- BST2 (bone marrow stromal cell antigen 2)
- BEX3 (brain expressed X-linked 3)
- CCNE1 (cyclin E1)
- SLC39A14 (solute carrier family 39 member 14)
- PCOLCE (procollagen C-endopeptidase enhancer)
- BET1 (Bet1 golgi vesicular membrane trafficking protein)
- SLA (Src like adaptor)
- JADE2 (jade family PHD finger 2)
- ZNF22 (zinc finger protein 22)
- TFAP2B (transcription factor AP-2 beta)
- REXO2 (RNA exonuclease 2)
- DCK (deoxycytidine kinase)
- HOXB7 (homeobox B7)
- HLA-DQA1 (major histocompatibility complex, class II, DQ alpha 1)
- CA12 (carbonic anhydrase 12)
- LTF (lactotransferrin)
- LY6E (lymphocyte antigen 6 family member E)
- FXYD5 (FXYD domain containing ion transport regulator 5)
- MAGEA12 (MAGE family member A12)
- FKBP11 (FKBP prolyl isomerase 11)
- RAB13 (RAB13, member RAS oncogene family)
- MAGEA6 (MAGE family member A6)
- SPR (sepiapterin reductase)
- ALG5 (ALG5 dolichyl-phosphate beta-glucosyltransferase)
- IL13RA2 (interleukin 13 receptor subunit alpha 2)
- TSPAN4 (tetraspanin 4)
- POSTN (periostin)
- ATP13A3 (ATPase 13A3)
- IFITM3 (interferon induced transmembrane protein 3)
- MAGEA3 (MAGE family member A3)
- PSMB8 (proteasome 20S subunit beta 8)
- TRAC (T cell receptor alpha constant)
- CCNA2 (cyclin A2)
- IGKC (immunoglobulin kappa constant)
- AZGP1 (alpha-2-glycoprotein 1, zinc-binding)
- N4BP2L2 (NEDD4 binding protein 2 like 2)
- SRGN (serglycin)
- GNG11 (G protein subunit gamma 11)
- PRKACB (protein kinase cAMP-activated catalytic subunit beta)
- RCAN1 (regulator of calcineurin 1)
- KCND3 (potassium voltage-gated channel subfamily D member 3)
- MRPL19 (mitochondrial ribosomal protein L19)
- HSPB1 (heat shock protein family B (small) member 1)
- KRT14 (keratin 14)
- HMGCS2 (3-hydroxy-3-methylglutaryl-CoA synthase 2)
- FHL1 (four and a half LIM domains 1)
- IGF2BP3 (insulin like growth factor 2 mRNA binding protein 3)
- POLE2 (DNA polymerase epsilon 2, accessory subunit)
- SNX10 (sorting nexin 10)
- GRWD1 (glutamate rich WD repeat containing 1)
- COL4A2 (collagen type IV alpha 2 chain)
- COL4A1 (collagen type IV alpha 1 chain)
- DPH2 (diphthamide biosynthesis 2)
- MAGOH (mago homolog, exon junction complex subunit)
- AQP3 (aquaporin 3 (Gill blood group))
- BCAT1 (branched chain amino acid transaminase 1)
- IFRD2 (interferon related developmental regulator 2)
